# SPATA2

Organism: Homo sapiens
Source: CM4AI KOLF21J CRISPRi Gene Perturbation Atlas, Harmonizome

Up-regulated genes (255):
MC5R, NRN1, SERTAD3, PSD, ZNF548, KYNU, AVPR1A, OR2A42, LRRC15, RTP3, MRPL52, FBXO44, MS4A12, CCDC170, PRTG, PVRIG, TNIP3, LITAFD, LMX1B, AVP, PRDM12, GPR62, MFAP4, BHMT2, SH2D7,
SRP19, PLA1A, GATA2, CCR7, SLC27A3, DACT1, PROM1, GK3, CISH, MUC16, C3AR1, CD3E, EPB41L3, PLCB2, MID1, PGR, STYXL2, MRI1, TEX12, GRIN3B, MAJIN, C2orf66, YES1, GATA4, CNGB1,
DNAAF9, VCX, PSD2, HTR3A, CHODL, CFAP65, CPA4, MRC1, ART3, PLIN1, TTC39B, PCDHB4, NSD2, RIPK3, TMEM79, GC, NCCRP1, PARP2, AREG, ALLC, FABP12, SIX6, RAX, TAX1BP1, CAGE1,
PDIA6, ATAD3B, NPM3, HAS1, SPACA4, ASB5, KCNH1, IL17REL, GNA15, OR52E5, GLRA3, DQX1, TMEM45B, DYNLRB2, PKD1L1, GCM1, OR4D1, CD300LF, CDHR5, ODAPH, KRT86, INSYN2A, LRGUK, SOX11, PLA2G12B,
PLPP4, TMSB10, DNAAF4, NANOS3, APOC4, CSTA, TMEM151A, C1orf141, TBX1, HORMAD2, TSPOAP1, TGM7, CCDC60, HNF1A, GSC2, LRRN4CL, ZFHX4, HES4, ASIC3, CGREF1, LRRC61, AVEN, NWD2, CD68, MFF,
PRAC1, P2RX1, HTR3E, MSANTD2, SAMD5, PARP3, KANSL2, CCR9, UGT2B17, CRHR1, GTF2F1, CLEC4D, KISS1, VCX3B, TENT4A, TMUB2, CDH11, CLCNKB, ARHGAP36, UROC1, GPR22, CCNDBP1, RRH, IMPG1, POU3F2,
SPMIP11, MCL1, RNPC3, CXCR3, HIC1, NR2F6, ATP5MK, GLIPR1L1, ZNF436, CD5, ABCC11, HTR3B, GPR35, SYCP2, VAX2, CALCOCO2, AP2A1, NACA2, PCDHGB2, TMC2, CRYAB, EPGN, CLN5, CD19, CER1,
GAPDHS, A3GALT2, DPRX, CD33, OR1L6, RGS8, SCML4, GPX6, CEBPE, RPUSD1, NXPE4, PCDHB1, AHSG, PLK2, CLDN10, GPBAR1, EPHB6, SLC28A3, ARHGEF38, EMC6, TMEM140, HEPN1, ACAD9, CPLX4, RFX6,
ELAVL1, OR1A2, CDKN1B, ARHGDIB, HUNK, RING1, GON7, KAZALD1, AQP7, SFTA2, OLFML2A, GPX3, TMPRSS13, TIE1, ZNF518A, CCDC185, PRR4, INSRR, CFAP107, TYR, KLF2, NDUFS7, GDPD3, SERPINA12, SPTA1,
EDN3, NPIPB7, RPL3, TEX101, ATP5F1A, MICOS10, TMPRSS5, KLRF1, RDH11, CFAP57, WNT7A, ZHX1, ZPBP, DSPP, VTCN1, PRDM1, MYOM3, UTS2R, DCAF4L1, LPO, PIM2, GATA5, TAS2R19, TNFSF10, SAP18,
LACTBL1, OTOA, C22orf31, HNRNPA1L3, NLRC3
